Striatum RNA M54 Module (Navajowhite2) PMID26900923
Mus musculus, Enrichr library HDSigDB Mouse 2021

Study: PMID:26900923
Set type: gene signatures collected for Huntington's disease research
Resource: https://www.hdinhd.org/

Genes (73):
Acyp1 Acyp2 Ak1 Arl2bp Aspscr1 Atf4 Atg4d Auh B3gat3 Bckdhb Blvra Cadm4 Ccdc91 Cltb Cntfr Cox6a2 Csdc2 Dnajc15 Dpp3 Dynll2 Enho Esrra Fam110d Fam131c Fam20c
Fnta Fuca1 G0s2 Gabarapl2 Glo1 Habp4 Hcn2 Hebp2 Irx3 Kcnn1 Kctd2 Lgals1 Marchf11 Mob2 Mpv17l2 Mrm1 Ndufa10 Neu1 Nt5m Ntmt1 Paqr4 Pepd Pi4k2a Prdx5 Prkaca
Psen2 Pus1 Reep2 Rhoj Rnf220 Rom1 Samd10 Scly Scn1b Sdsl Slc25a39 Slc39a13 Slc39a7 Snx22 Spg7 Srxn1 St3gal3 Stoml2 Taf13 Tmx2 Tubg1 Uchl5 Urm1
